# ANKRD49

Organism: Homo sapiens
Source: CM4AI KOLF21J CRISPRi Gene Perturbation Atlas, Harmonizome

Up-regulated genes (259):
GATA2 GABRD AKNA ADH1A GPR150 MOCS3 SLC10A1 YIF1B PCDHGA2 SNTN PROM2 DEUP1 CD1D ULBP3 MUC17 HLA-DMB SGPP2 RGS8 POU5F2 CYFIP2 RAB6C MEIS2 MS4A13 GJA9 WNT4
STK11IP TNFRSF1B FGF9 EPX SPATA31H1 BAMBI PCK1 MELK ENTPD8 PLEK2 ESAM LGALS4 VWA7 FAM149B1 PIWIL3 MAMSTR CLU LRRC63 C1orf21 PEX5 CIMIP6 RNF169 CORO6 HEATR9 LHX2
COL22A1 TBC1D5 LY6K PARP10 ADAMDEC1 TOMM20L PIK3C2G ABCC9 LSMEM2 HBA2 RSPH4A SPEF1 MTOR HAPSTR2 CNTN5 ANKRD34A SPG7 PHF24 ZNF474 NUTM2D LMNTD1 TRADD NANP GJA4 TRIM73
PAM16 CFAP221 EXOC1L C3orf22 BHMT PDCD6 SLC22A1 GOLGA6L4 RNF112 TRAF2 TCP11X2 CYRIA STX2 EQTN LGALS2 TTC16 FGF20 LY6L TRIM32 KRT86 CATSPER3 NBPF1 PAGE4 SHLD3 ADCY8
CYSLTR1 OR52P1 GCSAM FLRT3 FAM174A LRRC10B PCSK1 HMGN5 DEFB131B GABRA4 CNDP1 NDP LOC107986837 MEIS1 SMYD2 POMT1 RMDN2 GLYCTK SYNE3 ANO10 GALR2 ZC3H4 CCDC192 ABHD1 CLDN22
LRRC45 KCND3 LTB4R2 SLC22A7 LINC02798 MAPK11 LAMA4 APBB3 ZMYND10 BEST3 PCDHB12 UBQLNL IDO2 EFHD2 DNAH12 CLEC19A MRPL24 ECEL1 SEPTIN4 TFEC C1orf116 KAT7 C15orf62 GPR149 TRIM45
HCN3 ZNF76 SERPIND1 GYS2 SCG2 RDH8 TMEM63A SMPD1 PNLIPRP2 KYNU TFPI OR8D4 ADAD2 ADRA1A PGR CXCR5 SYNGR4 KLRK1 ETFA C19orf67 ETNPPL SMIM17 NPIPA7 PABPC1L PAK4
LIMS4 PYGO1 GLIPR1 RHBDL1 ABCA13 ETV2 C20orf204 GRHL3 MS4A4E HACD3 A4GALT MB21D2 PRH2 CARMIL3 LURAP1L PTBP2 ZNF467 TMEM208 ACVR1C TSSK4 ADAM23 LTBP2 BAX USP32 KLHL6
SEPTIN12 DCST2 NRROS REN PTH1R NPR2 ISLR2 B4GALNT1 STMND1 SPHKAP CHRNB3 C11orf58 DUOXA1 IZUMO4 SMIM10L1 BRINP3 DOK7 GINM1 SLC26A4 SNX5 ZMYND12 NOX1 CCDC158 STAB1 SRSF10
CST7 TTLL5 IL1A C1QTNF2 NWD1 OLFML1 ZNF534 EIF2AK4 MEI1 COA7 ASB4 TNFRSF6B PFDN2 ANKS4B PFKFB1 FADS6 TNFRSF4 HSPA1L SLC9A4 NPAP1 SPRED1 EOLA1 GATA1 TCEANC PRSS53
GLUL SDS LCP1 ZSCAN22 ZNF624 RPL36 PLAA TGFBR2 NR1H4
